Organism: Homo sapiens
Source: Enrichr library RNAseq Automatic GEO Signatures Human
Set type: genes differentially expressed between conditions of a GEO RNA-seq study

Up-regulated or higher (250):
PHLDB2, TRIM22, AC004057.1, HMGA2, ERG, RPS27, MSI2, ATP9A, RPS2P5, RPS29, MBOAT7, SPINK2, HERC6, ATP8B4, SELL, PLOD2, SMIM24, MSRB3, ANKRD28, PARP14, CIITA, DDX60, OAS2, HOXA9, TNS3,
SPTBN1, TARBP1, MFGE8, HS6ST1, SNX10, KIT, RPL36A, ARAP2, RPS26, DTX3L, CD34, OAS1, IFI44L, RNF144A, DENND11, RPL41, PDE7A, PARP11, HK2, TXLNGY, CPNE1, LY6E, EIF4A2, RPL9P8, SNRPF,
MLLT3, ARPP19, CDK6, TMEM123, LGALS9, HLA-DPB1, ARMCX1, ACACA, GOLGA8B, MT-ATP8, ABCA2, PRDX1, TPD52, RPL39, MYO1D, RP11-572P18.1, RPS17, MT-ND4L, CD59, RPS4Y1, SOCS2, TMSB4Y, IFI44, NFATC2, BCL11A,
SYMPK, MYO5C, BNIP3, IFIT5, SHISA5, N4BP2L2, SCN9A, CFH, SLC38A1, EPSTI1, PCBP2, RPS21, EIF2AK2, MT-CO1, AHSA2P, RBPMS, SORBS3, RPL30, RSAD2, CD164, ZFP57, MYCN, CMPK2, UTY, MX1,
HLA-DPA1, SRP9, RPS27A, WDR19, RPS14, NEK9, MAN1A1, SLFN5, ATP5MK, CCND2, SNRPE, GSTM1, VMA21, IDS, ALS2, F2RL1, KMT2A, MTATP6P1, SAMD9, RAVER2, KDM5D, HLA-DRA, HOPX, AK4, SPNS2,
SERPING1, IFIT1, CLIC2, BST2, SMCHD1, TM4SF1, PCMTD2, RPS25, RPL21, BAALC, SCARB2, DDX3Y, RPS3, PM20D2, CD74, ISG15, ERAP2, NPDC1, CD109, RPS18, STMP1, CREBZF, PHC1, CLSTN1, LSP1,
APOL1, ITGA9, TRANK1, UBE2L6, RTP4, FAM117A, IFIT3, ICAM3, IGHM, PTMS, MZB1, CLDN10, THAP5, SP110, IFITM2, ZNF521, NYNRIN, IFITM3, COX7C, SAT1, AKR1C3, IL12RB2, MX2, DSG2, RCN1,
ITGA4, TWSG1, SORL1, SYPL1, ABCG1, PLTP, TP53, ELK3, LRRC75A, WASH5P, SEPTIN6, NPR3, CRHBP, SPIN4, CERKL, DEPTOR, HTR1F, PRKG2, BIN1, SAMD9L, HLA-DOA, RPL31, CDC42SE2, SOX4, ZNG1A,
FZD3, RIGI, HLA-DMB, PAWR, SLC17A9, PAN3, ZFP36L2, ZFY, SPTLC2, DPPA4, TRAF5, SLC6A6, PTPRCAP, CTD-2021K4.1, CBX2, FSCN1, CALHM6, RPS12, RPS2, ABLIM1, TNRC18, HLA-DRB4, RPL34, ETNK1, RPS9,
ARL17A, UNC119B, ARID1B, STAT1, RPSA, IFITM1, GBP1, RPS13, NSUN5P1, STMN3, CA8, STAG3L3, OGT, HLA-DRB1, GSTM3, ATP2B4, FLT3, PROM1, CD52, SSBP2, RPL18A, ERMP1, TMEM98, B2M, SHFL

Down-regulated or lower (250):
CD84, CD36, GP1BA, CTSW, NSUN5, ANLN, ITGB2, TOP2A, BSG, CDC42EP3, STK17A, FERMT3, UBC, GFI1B, FTL, IL17RA, XK, UBE2S, FHL2, KCNK6, ATP6V0D1, MYO1F, SEC24D, AURKA, RHAG,
LRPAP1, RUMY4, SLC44A1, RRN3, NDC80, LYZ, HSP90B1, MS4A6A, RAB32, BIN2, CDCA2, CD40, DSN1, CAMK1, PLD1, CDCA8, RASGRP3, GATA1, UPP1, TESC, PIWIL4, SURF4, ILK, RTN1, ACTN1,
TMEM214, FCGR2A, RACGAP1, MS4A3, ITGB5, HMGB2, PLIN2, CDR2, CDKN2D, TTC7B, FCGRT, KIF2C, RUFY1, CLEC5A, TUBA8, NQO2, MKNK1, VCL, COTL1, ACAT2, HCK, GSN, STX11, TMBIM1, FMC1-LUC7L2,
CTSA, ARPC1B, HSPA8, SIRPB1, NCAPH, UCP2, CD68, SESTD1, HAGH, KALRN, OTULINL, DOK2, MEST, SLCO3A1, HSPA1A, CHTF8, CDKN1A, YIF1B, POC1A, DAAM1, CTSG, ENDOD1, KIFC1, TPST2, HSPA5,
SPTB, ALAS1, CD63, SRGN, PDIA6, ARHGAP45, SPAG5, LINC03040, STXBP2, PDIA3, ATG7, WASH6P, IVNS1ABP, CCNF, FGR, GP1BB, NBPF26, PROS1, HLA-DRB3, STRIP2, P4HB, SERPINB8, KNSTRN, PIK3R6, ANXA3,
TUBB1, PDIA4, PTGIR, PLAUR, NCAPD2, GP9, RPN2, ARHGAP19, RP11-217O12.1, SLC43A3, LOXL3, CIDEB, QSOX1, PPP1R15A, PRKCD, CAP1, F2RL3, CDKN2C, ZYX, IL10RA, NOL4L, BUB1, RAB31, MYBL2, GAB3,
WDR1, PTAFR, CCND3, HPSE, SLC25A11, NKG7, ELMO2, KIF20A, LILRA2, APOBEC3B, HJURP, TMSB4X, SEPTIN5, ITGA2B, MYLK, VSIR, CLCN4, H2AC6, PTPN6, MSRB1, TUBA4A, ACTG1, PLEK, PSAP, RGS10,
AOAH, CRELD2, TGOLN2, NECTIN2, PDE5A, EHD3, RNASE2, ACTB, BANK1, RECQL4, TPX2, SAMD14, MVD, SELP, PSTPIP2, GPR183, ITGB3, PDLIM1, TUBA1C, PLK1, LAPTM5, KPNA2, RPL9, CAVIN2, GPAA1,
GTSE1, LMNA, SHCBP1, NAGA, SQLE, GP6, SLC38A10, CTTNBP2, LTC4S, TMT1B, EXOC3L2, KIFC3, AL358113.1, NCOA4, EMILIN2, AKAP19, AGTRAP, SYK, CDC20, TAX1BP3, TUBB6, H2AJ, TBXA2R, KCNE3, SCYL2,
APBA2, RNH1, PRICKLE1, LY6G6D, MKI67, ZFP91-CNTF, PCSK5, HCG4P5, SAR1A, MPP1, SLC37A1, LMAN2, TTK, CKAP2L, MPO, FOS, PPIB, FES, UBE2C, GGT1, STIL, CCNB2, TBXAS1, ABHD16A, MYZAP

Set: Clk3-Hmga2 Identity Bm Low-Input GSE109090 1
Study: GSE109090
